Organism: Homo sapiens
Source: Enrichr library HDSigDB Human 2021
Set type: gene signatures collected for Huntington's disease research
Resource: https://www.hdinhd.org/

Genes (58):
ABI3BP, ADORA2A, ANKRD35, ARPP21, ATP6V1C2, CACNB3, CGA, CLSPN, CNR1, DBP, DDIT4L, DGAT2L6, ENPP5, FGF3, FNDC9, GIPC2, GPD1, GPR153, GPX6, ID4, IFI27, IFI27L1, IFI27L2, IL17RC, KCNAB1,
KCNH4, KRT9, MAS1, MYO7B, NETO2, NRN1L, ODF4, PENK, PHEX, PIPOX, PLK5, POMC, PPP4R4, PRL, PWWP2B, RASL10A, RBP4, RGS14, RGS4, SBSN, SCN4B, SEC14L3, SLC4A11, SLN, SOHLH1,
SPATA21, SPMAP2, ST8SIA3, TMEM114, TMPRSS6, TRAIP, UPB1, WNT4

Gene list: Down-regulated Genes In Striatum Of 2 Mon HD Q175 Mice Vs Q20 PMID26900923
Study: PMID:26900923
